# BRD-K64890080_BI 2536_VCAP_24.0_h_10.0_um

Organism: Homo sapiens
Source: Harmonizome dataset LINCS L1000 CMAP Signatures of Differentially Expressed Genes for Small Molecules
Set type: small molecule perturbation
Association: gene-small molecule associations by differential expression of gene following small molecule perturbation
Measurement: gene expression by L1000 assay

Increased expression (102):
- STXBP1 (syntaxin binding protein 1)
- COX7A1 (cytochrome c oxidase subunit 7A1)
- NDNF (neuron derived neurotrophic factor)
- EIF1AY (eukaryotic translation initiation factor 1A Y-linked)
- RHOBTB3 (Rho related BTB domain containing 3)
- CDKN1A (cyclin dependent kinase inhibitor 1A)
- CA4 (carbonic anhydrase 4)
- MYBL1 (MYB proto-oncogene like 1)
- MAPRE2 (microtubule associated protein RP/EB family member 2)
- PTGER4 (prostaglandin E receptor 4)
- H3C10 (H3 clustered histone 10)
- CITED2 (Cbp/p300 interacting transactivator with ED-rich tail 2)
- SST (somatostatin)
- MARCHF3 (membrane associated ring-CH-type finger 3)
- SPOCK1 (SPARC (osteonectin), cwcv and kazal like domains proteoglycan 1)
- NDRG4 (NDRG family member 4)
- CA2 (carbonic anhydrase 2)
- PRKAR2B (protein kinase cAMP-dependent type II regulatory subunit beta)
- KDM5D (lysine demethylase 5D)
- CAMK2N1 (calcium/calmodulin dependent protein kinase II inhibitor 1)
- CREM (cAMP responsive element modulator)
- H2AC6 (H2A clustered histone 6)
- DDIT4 (DNA damage inducible transcript 4)
- ADM (adrenomedullin)
- USP11 (ubiquitin specific peptidase 11)
- RGS13 (regulator of G protein signaling 13)
- NRCAM (neuronal cell adhesion molecule)
- CD24 (CD24 molecule)
- FGFR3 (fibroblast growth factor receptor 3)
- MAPKAPK2 (MAPK activated protein kinase 2)
- PTPN12 (protein tyrosine phosphatase non-receptor type 12)
- H1-2 (H1.2 linker histone, cluster member)
- SAT1 (spermidine/spermine N1-acetyltransferase 1)
- PNMA1 (PNMA family member 1)
- EZR (ezrin)
- S100A8 (S100 calcium binding protein A8)
- CAV1 (caveolin 1)
- CIRBP (cold inducible RNA binding protein)
- GSTM3 (glutathione S-transferase mu 3)
- SCD (stearoyl-CoA desaturase)
- DZIP3 (DAZ interacting zinc finger protein 3)
- BTG2 (BTG anti-proliferation factor 2)
- CDKN1C (cyclin dependent kinase inhibitor 1C)
- CYTH1 (cytohesin 1)
- LPIN1 (lipin 1)
- CCND1 (cyclin D1)
- 1060P11.3
- GALC (galactosylceramidase)
- ATP6V1D (ATPase H+ transporting V1 subunit D)
- TKTL1 (transketolase like 1)
- COL4A6 (collagen type IV alpha 6 chain)
- SOX4 (SRY-box transcription factor 4)
- H2BC12L (H2B clustered histone 12 like)
- TIAM1 (TIAM Rac1 associated GEF 1)
- NR4A3 (nuclear receptor subfamily 4 group A member 3)
- ALDOC (aldolase, fructose-bisphosphate C)
- DAPK1 (death associated protein kinase 1)
- JAK1 (Janus kinase 1)
- IER5 (immediate early response 5)
- H2BC21 (H2B clustered histone 21)
- WDR47 (WD repeat domain 47)
- ARMCX2 (armadillo repeat containing X-linked 2)
- EPB41L3 (erythrocyte membrane protein band 4.1 like 3)
- ARMCX1 (armadillo repeat containing X-linked 1)
- DNAJB1 (DnaJ heat shock protein family (Hsp40) member B1)
- ADAMDEC1 (ADAM like decysin 1)
- HILPDA (hypoxia inducible lipid droplet associated)
- DNAJC6 (DnaJ heat shock protein family (Hsp40) member C6)
- HMGCS1 (3-hydroxy-3-methylglutaryl-CoA synthase 1)
- SULT1C2 (sulfotransferase family 1C member 2)
- INSIG1 (insulin induced gene 1)
- PDPK1 (3-phosphoinositide dependent protein kinase 1)
- H2BC5 (H2B clustered histone 5)
- CES1 (carboxylesterase 1)
- FOXO3 (forkhead box O3)
- CEMIP2 (cell migration inducing hyaluronidase 2)
- NCAM1 (neural cell adhesion molecule 1)
- SPTAN1 (spectrin alpha, non-erythrocytic 1)
- LSS (lanosterol synthase)
- IDI1 (isopentenyl-diphosphate delta isomerase 1)
- FABP4 (fatty acid binding protein 4)
- CAV2 (caveolin 2)
- CADM1 (cell adhesion molecule 1)
- FKBP1B (FKBP prolyl isomerase 1B)
- GADD45B (growth arrest and DNA damage inducible beta)
- TAX1BP1 (Tax1 binding protein 1)
- YPEL5 (yippee like 5)
- TCF7L1 (transcription factor 7 like 1)
- FDFT1 (farnesyl-diphosphate farnesyltransferase 1)
- KLF10 (KLF transcription factor 10)
- DDX3Y (DEAD-box helicase 3 Y-linked)
- CSRNP2 (cysteine and serine rich nuclear protein 2)
- HSPA2 (heat shock protein family A (Hsp70) member 2)
- GPC3 (glypican 3)
- PTHLH (parathyroid hormone like hormone)
- HMGCR (3-hydroxy-3-methylglutaryl-CoA reductase)
- REEP1 (receptor accessory protein 1)
- IGSF1 (immunoglobulin superfamily member 1)
- SWAP70 (switching B cell complex subunit SWAP70)
- ITGA6 (integrin subunit alpha 6)
- NLRP2 (NLR family pyrin domain containing 2)
- PHLDA2 (pleckstrin homology like domain family A member 2)

Decreased expression (164):
RSL1D1, ALDH3A1, NET1, MRPL23, CBS, CP, NOP16, FKBP11, CANT1, POLE2, IARS1, DCTD, MYC, PRDX3, PLPP2, SRPRB, WFDC2, F12, RPS11, TLK1, STEAP1, IGFBP2, ESR1, PLEKHJ1, EIF4EBP1,
SORBS2, TARP, NNMT, MTHFD1, URI1, FTO, SPDEF, UCK2, DNPH1, MAOA, ISOC2, BOP1, BDH1, AMD1, DCN, NPM3, ARHGDIA, PLAT, MRPS35, TMEM97, SMARCA4, SLC5A6, SORL1, RPL31, POSTN,
NDUFC1, TIMM9, SLC7A1, HOXC6, PSMB8, VCAN, SPATA20, MAPK13, TAF1D, ATF1, SLC35F2, ALG5, DHRS7, SPRY2, GNL3, ST7, MACROD1, SFXN1, MTA1, FCER1A, NHP2, CD320, SLC27A5, ALDH5A1, HOMER2,
ADGRE5, MAP3K5, SNRPE, TP53, C1QBP, NME4, APRT, SRM, IGFBP3, RCN1, HPN, TM4SF1, HSPD1, EIF5A, HPRT1, TRIP6, STRA13, EIF4B, TCERG1, MRPL11, PPP1R14B, AHCY, PDLIM5, ACAT1, IMPDH2,
THBS2, CDC45, TRIP13, ENO1, ATP5MC1, WDR43, ACSL5, ABCC4, MRPL12, UAP1, DCXR, ODC1, DDX10, MGST2, DKC1, PAICS, RAP1GAP, PFAS, LRIG1, CTPS1, OGFOD3, AQP3, SORD, TRIM14, GSTT1,
CDC25A, DUS1L, SLC19A1, ANXA11, NME1, PRDX4, HNRNPDL, WDR12, ABCE1, ERG, BHLHE41, ALG3, LYRM4, SLC7A11, TXN, SYNGR2, DPH2, GTF3A, RAD23B, TACSTD2, TIMM13, MRPL3, PFKP, MRPL24, SINHCAF,
MLPH, COMT, FAM216A, ITGB5, PYCR1, HSD17B11, POLR2I, DECR1, PLS3, GALNT7, RAB25, PUS7, KRT18, YIF1A
